5-Azacytidine_HepG2/C3A
Homo sapiens, Harmonizome dataset Tahoe Therapeutics Tahoe 100M Perturbation Atlas

5-Azacytidine perturbation in HepG2/C3A cell line (Tahoe Therapeutics)

Set type: drug perturbation
Association: gene-drug perturbation associations by differential expression of gene following drug perturbation
Measurement: gene expression by RNA-seq

Increased expression (100):
- SERPINE1 (serpin family E member 1)
- C3 (complement C3)
- DSPP (dentin sialophosphoprotein)
- ENO1 (enolase 1)
- SPTBN1 (spectrin beta, non-erythrocytic 1)
- TF (transferrin)
- SLC38A2 (solute carrier family 38 member 2)
- FBF1 (Fas binding factor 1)
- HSP90AB1 (heat shock protein 90 alpha family class B member 1)
- ITGB1 (integrin subunit beta 1)
- PLCB1 (phospholipase C beta 1)
- RPS12 (ribosomal protein S12)
- ERRFI1 (ERBB receptor feedback inhibitor 1)
- SCD (stearoyl-CoA desaturase)
- SAMD4A (sterile alpha motif domain containing 4A)
- ITGA2 (integrin subunit alpha 2)
- EEF2 (eukaryotic translation elongation factor 2)
- GPAM (glycerol-3-phosphate acyltransferase, mitochondrial)
- SDC4 (syndecan 4)
- PLOD2 (procollagen-lysine,2-oxoglutarate 5-dioxygenase 2)
- RPL41 (ribosomal protein L41)
- PABPC1 (poly(A) binding protein cytoplasmic 1)
- UBR4 (ubiquitin protein ligase E3 component n-recognin 4)
- RPS3 (ribosomal protein S3)
- MACF1 (microtubule actin crosslinking factor 1)
- SRRM2 (serine/arginine repetitive matrix 2)
- HNRNPA1 (heterogeneous nuclear ribonucleoprotein A1)
- AHSG (alpha 2-HS glycoprotein)
- HSPD1 (heat shock protein family D (Hsp60) member 1)
- DSCAM (DS cell adhesion molecule)
- VMP1 (vacuole membrane protein 1)
- NFE2L1 (NFE2 like bZIP transcription factor 1)
- CANX (calnexin)
- RPL4 (ribosomal protein L4)
- EIF4B (eukaryotic translation initiation factor 4B)
- IGF2BP2 (insulin like growth factor 2 mRNA binding protein 2)
- APLP2 (amyloid beta precursor like protein 2)
- FAM107B (family with sequence similarity 107 member B)
- LDHA (lactate dehydrogenase A)
- ANKRD11 (ankyrin repeat domain 11)
- DIAPH1 (diaphanous related formin 1)
- MBNL2 (muscleblind like splicing regulator 2)
- CCL20 (C-C motif chemokine ligand 20)
- BRD4 (bromodomain containing 4)
- HNRNPU (heterogeneous nuclear ribonucleoprotein U)
- AKAP12 (A-kinase anchoring protein 12)
- CPE (carboxypeptidase E)
- RPL37A (ribosomal protein L37a)
- EEF1A1 (eukaryotic translation elongation factor 1 alpha 1)
- YTHDC1 (YTH N6-methyladenosine RNA binding protein C1)
- MYH9 (myosin heavy chain 9)
- VCL (vinculin)
- AFF4 (ALF transcription elongation factor 4)
- EIF3A (eukaryotic translation initiation factor 3 subunit A)
- DHRS2 (dehydrogenase/reductase 2)
- HIVEP2 (HIVEP zinc finger 2)
- MCL1 (MCL1 apoptosis regulator, BCL2 family member)
- MKLN1 (muskelin 1)
- JUN (Jun proto-oncogene, AP-1 transcription factor subunit)
- PSME4 (proteasome activator subunit 4)
- WDR43 (WD repeat domain 43)
- PRRC2C (proline rich coiled-coil 2C)
- NPM1 (nucleophosmin 1)
- SELENOP (selenoprotein P)
- SFTPA2 (surfactant protein A2)
- CPEB4 (cytoplasmic polyadenylation element binding protein 4)
- PAWR (pro-apoptotic WT1 regulator)
- CSNK1A1 (casein kinase 1 alpha 1)
- TNS1 (tensin 1)
- XPOT (exportin for tRNA)
- VEGFA (vascular endothelial growth factor A)
- PHF3 (PHD finger protein 3)
- ZEB1 (zinc finger E-box binding homeobox 1)
- PTTG1IP (PTTG1 interacting protein)
- HNRNPA2B1 (heterogeneous nuclear ribonucleoprotein A2/B1)
- GPC3 (glypican 3)
- CALR (calreticulin)
- YWHAG (tyrosine 3-monooxygenase/tryptophan 5-monooxygenase activation protein gamma)
- PTPN11 (protein tyrosine phosphatase non-receptor type 11)
- OSBPL8 (oxysterol binding protein like 8)
- RSL1D1 (ribosomal L1 domain containing 1)
- ANKRD1 (ankyrin repeat domain 1)
- PDLIM5 (PDZ and LIM domain 5)
- GBE1 (1,4-alpha-glucan branching enzyme 1)
- TOMM20 (translocase of outer mitochondrial membrane 20)
- SMAD3 (SMAD family member 3)
- SDC2 (syndecan 2)
- SSR1 (signal sequence receptor subunit 1)
- YWHAE (tyrosine 3-monooxygenase/tryptophan 5-monooxygenase activation protein epsilon)
- EIF2AK2 (eukaryotic translation initiation factor 2 alpha kinase 2)
- JAK1 (Janus kinase 1)
- ITPR3 (inositol 1,4,5-trisphosphate receptor type 3)
- BNIP3 (BCL2 interacting protein 3)
- EIF5B (eukaryotic translation initiation factor 5B)
- EIF2S2 (eukaryotic translation initiation factor 2 subunit beta)
- PRKDC (protein kinase, DNA-activated, catalytic subunit)
- ACTR2 (actin related protein 2)
- CSDE1 (cold shock domain containing E1)
- ARHGAP9 (Rho GTPase activating protein 9)
- ZNF644 (zinc finger protein 644)

Decreased expression (100):
- IGF2 (insulin like growth factor 2)
- SERPINA1 (serpin family A member 1)
- TIMP1 (TIMP metallopeptidase inhibitor 1)
- GPC6 (glypican 6)
- GAPDH (glyceraldehyde-3-phosphate dehydrogenase)
- FN1 (fibronectin 1)
- NPAS2 (neuronal PAS domain protein 2)
- LRMDA (leucine rich melanocyte differentiation associated)
- MAML2 (mastermind like transcriptional coactivator 2)
- APOB (apolipoprotein B)
- FNDC3B (fibronectin type III domain containing 3B)
- HSP90B1 (heat shock protein 90 beta family member 1)
- ROBO1 (roundabout guidance receptor 1)
- EML4 (EMAP like 4)
- ZMYND8 (zinc finger MYND-type containing 8)
- NDRG1 (N-myc downstream regulated 1)
- TM4SF1 (transmembrane 4 L six family member 1)
- ACSL4 (acyl-CoA synthetase long chain family member 4)
- APOA2 (apolipoprotein A2)
- HSPA5 (heat shock protein family A (Hsp70) member 5)
- MAGI2 (membrane associated guanylate kinase, WW and PDZ domain containing 2)
- RPS24 (ribosomal protein S24)
- SOX5 (SRY-box transcription factor 5)
- DTNA (dystrobrevin alpha)
- SNTB1 (syntrophin beta 1)
- PDIA3 (protein disulfide isomerase family A member 3)
- ELL2 (elongation factor for RNA polymerase II 2)
- A2M (alpha-2-macroglobulin)
- LRRTM4 (leucine rich repeat transmembrane neuronal 4)
- CRLS1 (cardiolipin synthase 1)
- TMSB10 (thymosin beta 10)
- PTCHD4 (patched domain containing 4)
- OSMR (oncostatin M receptor)
- FAM135A (family with sequence similarity 135 member A)
- RPL23 (ribosomal protein L23)
- GNAS (GNAS complex locus)
- MAN1A1 (mannosidase alpha class 1A member 1)
- ATP10A (ATPase phospholipid transporting 10A (putative))
- UBE2D2 (ubiquitin conjugating enzyme E2 D2)
- NEDD4L (NEDD4 like E3 ubiquitin protein ligase)
- KRT18 (keratin 18)
- VPS54 (VPS54 subunit of GARP complex)
- EXT1 (exostosin glycosyltransferase 1)
- RPS6KA3 (ribosomal protein S6 kinase A3)
- MT2A (metallothionein 2A)
- GSE1 (Gse1 coiled-coil protein)
- TMEM123 (transmembrane protein 123)
- HMGA1 (high mobility group AT-hook 1)
- P4HB (prolyl 4-hydroxylase subunit beta)
- ROCK2 (Rho associated coiled-coil containing protein kinase 2)
- RNF19A (ring finger protein 19A, RBR E3 ubiquitin protein ligase)
- BABAM2 (BRISC and BRCA1 A complex member 2)
- PTBP3 (polypyrimidine tract binding protein 3)
- ATXN1 (ataxin 1)
- SETD5 (SET domain containing 5)
- SLC41A2 (solute carrier family 41 member 2)
- ACTN4 (actinin alpha 4)
- RPS19 (ribosomal protein S19)
- RNF145 (ring finger protein 145)
- LOC112694756 (uncharaterized LOC112694756)
- MARCKS (myristoylated alanine rich protein kinase C substrate)
- WDR45B (WD repeat domain 45B)
- CDK6 (cyclin dependent kinase 6)
- RPS8 (ribosomal protein S8)
- RALY (RALY heterogeneous nuclear ribonucleoprotein)
- IRF2BP2 (interferon regulatory factor 2 binding protein 2)
- RPL35A (ribosomal protein L35a)
- HMGA2 (high mobility group AT-hook 2)
- RRBP1 (ribosome binding protein 1)
- MBNL3 (muscleblind like splicing regulator 3)
- LCOR (ligand dependent nuclear receptor corepressor)
- SYN3 (synapsin III)
- FTL (ferritin light chain)
- TNFRSF19 (TNF receptor superfamily member 19)
- PLPP3 (phospholipid phosphatase 3)
- TCF7L2 (transcription factor 7 like 2)
- ACSS3 (acyl-CoA synthetase short chain family member 3)
- FRMD5 (FERM domain containing 5)
- NKD1 (NKD inhibitor of Wnt signaling pathway 1)
- H1-0 (H1.0 linker histone)
- RPS15 (ribosomal protein S15)
- FMNL2 (formin like 2)
- ARHGAP18 (Rho GTPase activating protein 18)
- ARHGAP12 (Rho GTPase activating protein 12)
- RPL28 (ribosomal protein L28)
- RUNX1 (RUNX family transcription factor 1)
- PLIN2 (perilipin 2)
- DLG1 (discs large MAGUK scaffold protein 1)
- CXADR (CXADR cell adhesion molecule)
- DOCK4 (dedicator of cytokinesis 4)
- FHIT (fragile histidine triad diadenosine triphosphatase)
- HNRNPLL (heterogeneous nuclear ribonucleoprotein L like)
- ZFR (zinc finger RNA binding protein)
- MAP3K2 (mitogen-activated protein kinase kinase kinase 2)
- TMEM51 (transmembrane protein 51)
- CAMK2D (calcium/calmodulin dependent protein kinase II delta)
- PCNX1 (pecanex 1)
- RBPJ (recombination signal binding protein for immunoglobulin kappa J region)
- WDFY2 (WD repeat and FYVE domain containing 2)
- STK39 (serine/threonine kinase 39)
